Organism: Homo sapiens
Source: Harmonizome dataset CM4AI KOLF21J CRISPRi Gene Perturbation Atlas
Set type: gene perturbation
Association: gene-gene perturbation associations by differential expression of gene A following perturbation of gene B
Measurement: gene expression by RNA-seq

Increased expression (69):
- FIRRM (FIGNL1 interacting regulator of recombination and mitosis)
- ITPKB (inositol-trisphosphate 3-kinase B)
- MCCC2 (methylcrotonyl-CoA carboxylase subunit 2)
- JADE2 (jade family PHD finger 2)
- TPRG1L (tumor protein p63 regulated 1 like)
- ZNF630 (zinc finger protein 630)
- ATP1B2 (ATPase Na+/K+ transporting subunit beta 2)
- DYNC1H1 (dynein cytoplasmic 1 heavy chain 1)
- NPRL2 (NPR2 like, GATOR1 complex subunit)
- F8A1 (coagulation factor VIII associated 1)
- NFKBIL1 (NFKB inhibitor like 1)
- RGL2 (ral guanine nucleotide dissociation stimulator like 2)
- KLHL28 (kelch like family member 28)
- HSPA2 (heat shock protein family A (Hsp70) member 2)
- DIO2 (iodothyronine deiodinase 2)
- NDST2 (N-deacetylase and N-sulfotransferase 2)
- A4GALT (alpha 1,4-galactosyltransferase (P1PK blood group))
- SLC26A5 (solute carrier family 26 member 5)
- WASHC3 (WASH complex subunit 3)
- ARID1B (AT-rich interaction domain 1B)
- CC2D1A (coiled-coil and C2 domain containing 1A)
- PAFAH2 (platelet activating factor acetylhydrolase 2)
- RECQL5 (RecQ like helicase 5)
- HSF2BP (heat shock transcription factor 2 binding protein)
- ADGRB2 (adhesion G protein-coupled receptor B2)
- ZNF776 (zinc finger protein 776)
- CD44 (CD44 molecule (IN blood group))
- SNX21 (sorting nexin family member 21)
- CYB5R5 (cytochrome b5 reductase 5 (putative))
- ADH6 (alcohol dehydrogenase 6 (class V))
- ATP2A1 (ATPase sarcoplasmic/endoplasmic reticulum Ca2+ transporting 1)
- TRIM21 (tripartite motif containing 21)
- PPP1R3D (protein phosphatase 1 regulatory subunit 3D)
- CYP2J2 (cytochrome P450 family 2 subfamily J member 2)
- ARFRP1 (ARF related protein 1)
- AGRN (agrin)
- PDGFRA (platelet derived growth factor receptor alpha)
- NGFR (nerve growth factor receptor)
- NBPF3 (NBPF member 3)
- ZNF337 (zinc finger protein 337)
- MAP3K15 (mitogen-activated protein kinase kinase kinase 15)
- ARHGEF37 (Rho guanine nucleotide exchange factor 37)
- SAYSD1 (SAYSVFN motif domain containing 1)
- HBEGF (heparin binding EGF like growth factor)
- CDC42EP3 (CDC42 effector protein 3)
- DEF6 (DEF6 guanine nucleotide exchange factor)
- AARS2 (alanyl-tRNA synthetase 2, mitochondrial)
- ANO7 (anoctamin 7)
- NPTXR (neuronal pentraxin receptor)
- CREBRF (CREB3 regulatory factor)
- CDPF1 (cysteine rich DPF motif domain containing 1)
- FAM193A (family with sequence similarity 193 member A)
- ZNF276 (zinc finger protein 276)
- NUDT14 (nudix hydrolase 14)
- TCEAL5 (transcription elongation factor A like 5)
- TACO1 (translational activator of cytochrome c oxidase I)
- SLC44A2 (solute carrier family 44 member 2 (CTL2 blood group))
- ITPRIPL2 (ITPRIP like 2)
- CA12 (carbonic anhydrase 12)
- RBP7 (retinol binding protein 7)
- GALNT8 (polypeptide N-acetylgalactosaminyltransferase 8)
- NXF1 (nuclear RNA export factor 1)
- NOL6 (nucleolar protein 6)
- ZBED3 (zinc finger BED-type containing 3)
- TTC19 (tetratricopeptide repeat domain 19)
- RUNDC1 (RUN domain containing 1)
- ZNFX1 (zinc finger NFX1-type containing 1)
- CFAP96 (cilia and flagella associated protein 96)
- RBM47 (RNA binding motif protein 47)

Decreased expression (132):
SHLD1, PRKCE, FBXO45, BTBD1, ATG101, LYRM1, ANKS3, ARHGEF40, ZNF407, CYP2U1, STX10, THSD7B, EXOG, SPTBN1, ACBD4, SPTLC2, ZC3H3, FSTL5, LPAR4, FZD4, POLE, ADAMTS13, ATXN7L3, NEK10, ANKRD18A,
ZNF202, ELL, AJUBA, TIRAP, RHOBTB2, TXNDC11, ZNF563, EDA2R, ZNF546, ZCCHC14, RDM1, BOK, XRCC2, MXRA8, PLAC9, IGSF9B, POU5F1B, SNRPD3, SCHIP1, FASN, SYT2, RGMB, ZSCAN18, C10orf88, CHID1,
NIPAL1, GUCD1, ENDOG, RNF11, POGLUT3, FOXL2, GMEB2, TMEM145, ZNF780A, WHR1, TPBG, NYAP1, ALKAL2, H2AC11, DUS3L, GPR3, ST8SIA3, RAB35, CDKL2, GINS3, LCTL, FAM185A, NCKIPSD, ZNF771, YPEL2,
ZNF778, SPDYA, MEGF11, PSPN, CLGN, SRPRA, LIPE, ZNF174, SPDYE1, THBS3, RIN2, EFCAB5, PMM1, DPEP3, PLA2G4A, SETMAR, TARBP2, SCTR, PDE8B, KLHL3, ISY1, HSD17B6, ZNF418, TFAP4, SCRIB,
CTSB, CHST10, GDAP2, DDRGK1, SIDT2, ZNF763, WHAMM, GMPPB, FMN1, HEXA, SCN5A, MED11, CORT, EHHADH, STRIP2, DEGS1, ACVR1C, ZDHHC8, ATF5, ETNK1, FAM89B, TRIM47, STX4, NUDT10, ROGDI,
PLXNA2, PTCHD4, SAFB, KCTD2, SLC24A2, LGALS1, GARNL3

Gene list: MDM2
MDM2 proto-oncogene, E3 ubiquitin protein ligase. This gene encodes a nuclear-localized E3 ubiquitin ligase. The encoded protein can promote tumor formation by targeting tumor suppressor proteins, such as p53, for proteasomal degradation. This gene is itself transcriptionally-regulated by p53. Overexpression or amplification of this locus is detected in a variety of different cancers. There is a pseudogene for this gene on chromosome 2. Alternative splicing results in a multitude of transcript variants, many of which may be expressed only in tumor cells. [provided by RefSeq, Jun 2013] (NCBI Entrez Gene Database, 4193)
